Set: LJP009 A549 24H-regorafenib-1.11
Species: Homo sapiens
Database: Enrichr library LINCS L1000 Chem Pert
Set type: genes differentially expressed after treatment with a drug or compound
Resource: https://clue.io/

Up-regulated or higher (9):
SLC11A2 MAGEA3 CTTN SPON2 COL4A5 FILIP1L MSMB TFAP2C MAGEA12

Down-regulated or lower (12):
ANPEP CA12 CD59 CRYAB CXCL14 CXCL5 CXCL8 HSPA2 IFITM1 MAPT NPR3 PTP4A2
